Gene list: Sodium Salicylate_NCI-H460
Species: Homo sapiens
Database: Harmonizome dataset Tahoe Therapeutics Tahoe 100M Perturbation Atlas
Description: Sodium Salicylate perturbation in NCI-H460 cell line (Tahoe Therapeutics)
Set type: drug perturbation
Association: gene-drug perturbation associations by differential expression of gene following drug perturbation
Measurement: gene expression by RNA-seq

Increased expression (100):
ASPH, CDH11, TXNRD1, COL8A1, GRAMD1B, NAMPT, GDA, MYOF, COL5A2, KYNU, TRIO, HSP90AB1, PM20D1, HSPD1, NRCAM, HSP90AA1, EPB41L3, SPTBN1, NEK7, SLC39A8, DST, CENPF, CXCL8, EFNA5, RAB3B,
PDLIM5, HNRNPA2B1, TOP2A, PSD3, PLEKHA5, PRRC2C, TFPI2, CRIM1, CYP1B1, SH3KBP1, ZEB2, DOCK4, MKI67, RTN4, SLC7A11, NUCKS1, SEMA3A, DCBLD2, FNDC3B, EEF2, MFF, PABPC1, PGK1, TGFBR1, DYNC1H1,
SLF1, BCAR3, SAMD4A, HNRNPA1, ASPM, ENAH, OGA, TBC1D8, WWTR1, ITGB1, GAPDH, RPS4X, TNPO1, CTSC, LUC7L3, NPM1, TPR, CDK6, ARHGAP29, NAP1L1, LAMC1, DIAPH3, PPFIBP1, TM4SF1, SPAG9,
CSGALNACT1, RGS2, ELL2, FTH1, COL4A5, KTN1, PHF20, PALLD, RASSF8, PTGR1, NF1, PRKD3, RBM39, BASP1, YWHAE, LOC112694756, PRKDC, MYH9, CARD16, SLC2A13, EZR, FLNB, TFPI, RBM25, EIF4A1

Decreased expression (100):
CD55, PDE3A, AUTS2, CDH13, HSP90B1, AGAP1, DPP10, FN1, ADGRD1, ADAMTS6, DHRSX, WARS1, NCKAP5, DENND1A, SOX6, PLCB1, RABGEF1, SMOC1, CUX1, DNER, HDAC4, IMMP2L, HERC4, CTNND2, PCDH9,
RAD51B, TTC28, LAMA5, GLRX, RANBP17, XYLT1, PTPRM, SMAD2, MAML3, NR4A1, FNIP1, LSAMP, PRELID2, PYGL, SHANK2, P4HB, NDRG1, CADM2, RPL31, GABRE, MTHFD1L, VIM, PRKN, SDK1, CACNA2D3,
MARCHF1, GBE1, C9orf153, CTBP2, GFPT1, GRB10, RPL37, ATP9B, CAMTA1, TENM3, KCNMA1, SLCO1C1, ENO2, PCDH15, PRKCA, NALF1, TNRC6C, AEBP2, ARHGEF10, IARS1, EGR1, C1D, DNAH11, RHOB, KIF16B,
RPS23, SSBP2, PCBP3, LINGO2, CA12, SEMA3D, NRXN3, OBSCN, RPS27, OGDH, IGFBP3, NEDD4L, DTNA, GPC5, TMEM165, SMYD3, KDM4C, STEAP1B, GOLGA3, RAB7A, RORA, CLMP, ZCCHC7, ZFHX3, RPS19
